Set: Reverse reaction polymerase chain transcription, PMC6423554 (Table1)
Species: Homo sapiens
Database: Enrichr library Table Mining of CRISPR Studies
Study: PMC6423554
Set type: hits from tables of published CRISPR screens

Genes (11):
- PPARG (peroxisome proliferator activated receptor gamma)
- H19 (H19 imprinted maternally expressed transcript)
- CGA (glycoprotein hormones, alpha polypeptide)
- ACTB (actin beta)
- LOXL2 (lysyl oxidase like 2)
- TNC (tenascin C)
- TGFA (transforming growth factor alpha)
- FN1 (fibronectin 1)
- TGFB1 (transforming growth factor beta 1)
- NSUN2 (NOP2/Sun RNA methyltransferase 2)
- H4C8 (H4 clustered histone 8)
